# MGS859 Murine age30months heart resveratrol diet v cont GSE11291

Organism: Mus musculus
Source: Enrichr library SysMyo Muscle Gene Sets
Set type: genes differentially expressed in disease samples or models against controls
Resource: http://sys-myo.rhcloud.com/

Up-regulated or higher (30):
Alas1, Art1, Casp6, Cep20, Cnn1, Ctsk, Dhrs7, Enpp5, Exosc8, Fbxo9, Gpam, Idh3a, Lad1, Laptm4a, Mcm7, Mrps22, Nabp1, Nfs1, Nrep, Pgm3, Pon3, Rab34, Rarres2, Rpp30, Sdhaf2,
Slc25a26, Sytl2, Tceal8, Tfrc, Tmem165

Study: GSE11291
